TCP11L1
Homo sapiens, CM4AI KOLF21J CRISPRi Gene Perturbation Atlas, Harmonizome

Up-regulated genes (286):
AANAT ABCA12 ACP6 ACSL6 ACTL6A ACY1 ADAMTS5 ADORA3 ADRA1B ADRB2 AGBL5 AKR1D1 ALDH3B1 ALG14 ANKRD7 APOBEC3A ARHGAP26 ARIH2 ARMCX5-GPRASP2 ARMH2 ASCL2 ATF7IP2 ATOH8 ATP10B ATP13A4
ATP1A4 ATP5F1C ATP6AP2 AXDND1 BBS5 BDKRB2 BRSK2 C10orf67 C18orf63 C1orf162 C3 C5orf46 C8orf74 C9 CA1 CABS1 CALCRL CAMK1G CAPS CBX8 CCDC27 CCL27 CCR6 CD209 CD68
CD79A CDKN1A CES4A CFAP126 CFAP95 CGA CHI3L2 CHMP4A CHRNG CLCNKA CLEC1A COPZ2 CORO6 COX7C CPE CPNE7 CST7 CTTNBP2 CWC27 CXorf65 CYP27B1 DHRS9 DMTN DNAH5 DQX1
DRD5 DYDC1 EBLN1 ECEL1 EDN1 EFCC1 EFHB EFHC1 EHMT2 EIF3L ELP3 ERICH2 ERLIN2 ETV2 F2 F7 FAM186A FAM209B FAM240C FARP1 FATE1 FER1L6 FES FKBP1C FOLR1
GABRA6 GJB3 GJB4 GLS2 GMNC GPAT2 GPBAR1 GPR149 GPRASP1 GRP GTSF1 H2AC11 HAS1 HBG2 HNF1B HSD17B1 HSD17B13 HSPBP1 IGFLR1 IGSF22 IL12B IQCJ JAML JCHAIN JSRP1
KLF1 KLK3 LAIR1 LAMB4 LAMP5 LDHAL6B LHFPL4 LHX2 LIF LIMS2 LMF1 LMO2 LOC107986837 LOC124903317 LOXL4 LPAR5 LRRD1 LRRK1 MAGEB1 MAGEB17 MAJIN MAP3K7 MARVELD3 MCF2 MGAM
MIOX MMP28 MRO MRPL21 MRPL38 MYH13 MYL10 MYO1A NCCRP1 NDRG1 NDUFA11 NECTIN4 NEURL1 NIM1K NMRAL1 NMRK2 NOC2L NOMO1 NPAS4 NPIPB8 NR1H3 NRN1 NUAK2 OCA2 OGFOD3
OOSP4A OR10H5 OR2V2 PABPC1L2A PABPC1L2B PCCA PCDHAC1 PCDHGA3 PCDHGA8 PDE1C PDGFA PEAK3 PET117 PFKL PGBDF PGC PIK3C2G PLCH2 PLN POTEI POU5F2 PPM1G PRMT1 PROZ PRXL2A
PSD2 PTGES PTH2 PTPRH RAD21L1 RAG2 RASAL3 RBM14 RBM15 RHOH RIN1 RPS15 RPS3 RPS6 RPS8 RRAD RSPH10B RUFY1 RUNX3 SAG SAMD11 SCAND1 SCEL SCRT2 SERINC2
SGCA SH2D6 SIX3 SLC16A1 SLC17A9 SLC25A22 SLC25A4 SLC35G6 SLC4A1 SLC6A7 SLCO2B1 SMCO2 SMIM22 SNX7 SPAAR SPACA5 SPATA25 SPEGNB SPHKAP SPMAP1 SSR4 SSTR5 STARD6 STING1 STK24
STX11 STXBP2 STYXL2 TBC1D3I TCHH TEX52 TGM1 THAP6 TINAG TLE5 TMEM106A TMEM220 TNMD TOMM20L TOMM22 TOPAZ1 TRABD2A TRIT1 TTC16 TTC9B TUBA3D TUBB1 UBE2E2 UCP3 UGT1A8
VWDE WDR45 WDR59 WFDC8 XKR3 XKRX ZC3HC1 ZFTRAF1 ZMYND10 ZNF529 ZNF548
